# astrocytoma DOID-3069 human GSE15824 sample 861

Organism: Homo sapiens
Source: Enrichr library Disease Perturbations from GEO
Set type: genes differentially expressed in disease samples or models against controls
Resource: http://www.ncbi.nlm.nih.gov/geo/

Up-regulated or higher (301):
HLA-A RACK1 CD81 PRDX4 RPSA LDHB RPL17 HEY1 PSMA6 H2AZ1 LHFPL3 PMP2 MAGED1 SNX7 NOTCH2NLA MTPN C4A RPS8 EEF1A1P9 PRRX1 JAM2 LRIG1 RPL41 RAN PPIA
YBX1 MTHFD2 SEC11A GPR34 ITM2C MAML2 CLU EIF3CL C3 GOLM1 EEF1AKMT3 NNMT RAB31 EGFR C6orf62 IGFBP7 PRDX6 CCL4 TMT1A DDIT4 CRISPLD1 PTDSS1 H3-3B CCT2 ATP5F1C
MT1X ARL4A ADCYAP1R1 ID4 EIF3H SNN AGT RPN2 RPS15 EEF1G SDCBP H4C3 HERC2P9 ODC1 TMSB10 OAZ1 RPL8 RNF19A NBPF10 FSTL1 GLO1 NIPSNAP2 RPL6 FIBIN DCLK1
ANXA2 IFI44L UBC SLC25A6 NES CPE RPS19 STARD7 GNG5 NACA NONO ALDOA NME1 ARHGEF6 GYG1 SEC61G SUSD6 CH25H PNMA1 ARMCX6 ACTB LAP3 SLC25A5 CAPN2 SLC35E3
MT-CO2 CD99 PODXL PSAP CSRP2 MIR9-1HG LPL PARK7 EIF3D PSMD14 DBI NLRP1 GPX3 UQCRH GGCT MTCH1 NPC2 PTTG1IP CYFIP1 MAP2 RPS3A RPLP0P6 RPL7A RPS11 LTF
PON2 CCT6A RPL4 PFN2 IARS1 UFC1 DPP6 NDUFAB1 RTRAF FXYD6 EIF3E RPS17 AKR1B1 ACTG1 MT2A RPS5 HMGN1 MATN2 DYNLT1 PPIB MMADHC DDX47 RPL13AP6 DPY19L3 PABPC3
RPL3 LRRC8A EFEMP1 HADHB PHB2 MRPS24 LOC100510649 GADD45A BBOX1 NOP53 COPG2IT1 TSPAN31 ID3 KCTD12 RPS18 FERMT2 ZEB1 RPL5 CAP1 RPLP1 RRAGD HLA-DRA CPSF4 CHI3L2 AEBP1
LAPTM4A HLA-DPA1 GALNT11 ANOS1 GJA1 PSMC1 ATP5F1B RPL13A EGR1 FHL1 KARS1 NTRK2 IRAK1 DOCK7 RPL27 PAM MLLT11 DDX5 HLA-DRB5 LAPTM5 RPL30 VOPP1 ATP5F1A HIF1A RPL15
CDO1 GPX1 APOE NARS1 ADAR ABAT CHI3L1 PTN RPS20 AP2M1 VCAM1 TCF4 IFITM3 FKBP5 TSPAN6 ANXA5 SRI CHCHD2 TMEM100 AQP4 ASAH1 NFIA SCP2 ATP5PB APOC1
RPLP0 GSDME CDK4 ADGRG1 IMPA1 HLA-C HLA-E RPL12 PFKM SLC25A3 HES6 BLCAP ATP1A2 PPT1 TIMP3 EIF3I RPL39 ANXA1 EEF1A1 SPARCL1 UQCRFS1 B2M WLS ALDOC PSMA1
TIMP2 SPARC RAB13 LMO2 SLC1A3 RCN1 ATP6V1F CD63 NELL2 GFAP CLDN5 CTSH MYH10 ALDH9A1 MEST MAGED4B CX3CR1 EDNRB YTHDF1 HMGN2 LDHA GAPDH ALDH2 SERPINA3 BEX1
HEXB PITPNB CETN2 EIF3L USP11 A2M PTPRZ1 RPS2 SLC7A5 VIM HLA-B RASD1 PABPC1 MFSD1 HLA-DRB1 APEX1 AHCYL1 RPL9 LGALS3 MIR9-2HG SGK1 RBBP7 GARS1 GNAS ETFA
RPS3

Down-regulated or lower (299):
FAM107B, PRKACB, ATP5ME, NIPAL3, PPM1B, PXK, ANKRD40, KIF5C, SECISBP2L, RPS26, DYNLL1, QKI, EPB41L3, CRYAB, SLC6A1, MTURN, ADIPOR2, CAMK2N1, UBA2, CERS2, EPS15, INPP1, CFL2, ARHGAP21, MT-ATP6,
NT5DC1, ANK3, BEX4, ERMN, ABCA8, CAPN3, COX7A2, GPM6B, TJP1, SEC62, SYPL1, SEC14L5, NDUFB8, CCP110, NEFL, ARRDC4, TP53INP2, DYNC1I1, SILC1, EVI2A, ENPP2, UBB, KLHL2, PTPRK, USP54,
NEK7, OSBPL1A, STXBP3, LANCL1, PTP4A2, SH3GL3, AMER2, EDIL3, ANLN, DAAM2, PLCL1, CSRP1, REEP3, MOBP, HHIP, CALM2, SEPTIN7, FGF1, GLDN, SLC24A2, TTLL7, DPYSL2, TBCB, ADM, NAP1L3,
SOX2-OT, TMCC3, MT-ND3, PHACTR3, MAP4K4, FNTA, HBA1, DNAJA1, TPPP, YWHAQ, MAP7, BMI1, RPL36AL, KCNH8, YWHAG, NICOL1, SLC5A11, RAB40B, FTH1, SPOCK1, UGT8, APLP1, PLEKHA1, HSPA2, MBP,
SLC12A2, TF, LPAR1, FOXN2, KIF13B, HSPA1B, MIGA1, S100B, PTPRD, HHATL, CNDP1, C21orf91, PAIP2B, FAM221A, TPPP3, DYNC1LI2, TMEFF2, LARP6, PIK3C2B, RTN4, SERINC1, ENPP4, TRIM2, TALDO1, AIF1L,
PLEKHH1, TMEFF1, SELENOP, FOLH1, SLC38A2, ANP32B, MAN2A1, BIN1, PTGDS, CLDN11, RHOU, RAPGEF4, DICER1, AMOTL2, LAMP2, PAQR6, TMEM125, ATP8A1, CNTN2, PLLP, NDRG1, SGK3, HBB, KLK6, SERPINI1,
SLC31A2, WDR47, MT-ND6, FEZ1, FAM177A1, QDPR, GOLGA8H, ISOC1, SCHIP1, OMG, FMNL2, HIPK2, GPR37, PPP1R14A, FIS1, KIAA0930, CDK17, RTN1, SLC44A1, GPRC5B, PLP1, TRAK2, RNASE1, ASPA, ATP5MK,
IFT80, GOLGA7, CLDND1, HIGD1A, PRNP, CTNNA3, ERMP1, RNF13, GLTP, UBR3, DMXL1, SCD, EMC2, EFHD1, SOX10, SCOC, CPOX, C18orf32, PCMT1, DHCR24, RASSF2, WSB2, PEBP1, ARLN, SCG5,
HSPA1A, PEX5L, RPS16P5, LINC00844, KIF5B, MXI1, FAM13C, MAL, BCAS1, FTH1P5, MTUS1, STK39, NPC1, APP, DYNC1I2, CHMP5, PRKAR1A, LOC100506725, SEC31B, MARCKSL1, KCNJ2, ZEB2, AK5, MRFAP1, DIP2B,
RAP1GDS1, PMP22, FNBP1, DNAJC6, SEPTIN4, NRBP2, SHTN1, GCA, VPS4B, ALCAM, TTYH2, BTBD3, SLAIN1, RAPGEF5, ARRDC2, OPALIN, GNAI1, CARNS1, ATP1B1, FANCL, DNAJB2, S100A8, CNP, SNHG6, NUAK1,
APOD, SPOCK3, ANKS1B, TUBA1A, MAP4, ZCCHC24, ABHD17B, SERINC5, TCEAL7, ST18, PCDH9, ENOPH1, CA2, ITM2B, COL4A5, DBNDD2, TMSB4X, PRRG1, MT-ND2, COX4I1, MEGF10, ATL1, LOC100505971, TRIM59, CDKN1B,
HSP90AA1, PRIMA1, SEPTIN10, TMEM144, PLEKHB1, ZNF536, GABARAPL3, PAQR8, RPS25, OAT, RCAN2, NCOA7, MOG, FAM171A1, PTMA, PIP4K2A, SEMA4D, TMEM123, NKAIN2, STMN4, WASF1, PRR18, GRM3, PKP4

Study: GSE15824
